Set: Non-Inflammatory Diffuse Pontine Dipg GSE115397 2
Species: Homo sapiens
Database: Enrichr library RNAseq Automatic GEO Signatures Human
Study: GSE115397
Set type: genes differentially expressed between conditions of a GEO RNA-seq study

Up-regulated or higher (250):
ZFAND2A IFITM3 MFGE8 ALOX15B IL2RG ADCY9 ZYX GRN MICAL2 IQSEC2 PRXL2B MSN PLAUR ACTN1 TACC3 TOM1 CLEC5A VIM ST18 IQGAP1 HLA-B FURIN FXYD5 NAPA TESK1
BHLHE40 HOXB2 FCGR2B DUSP4 RASSF3 RUNX3 GADD45B NOD2 DUSP1 DNMBP LGALS1 GAPT SEL1L3 TANC2 VAT1 RTN1 VDR SECTM1 LITAF TNS1 PSTPIP1 AHNAK HLA-DPA1 SOWAHC TOP1MT
MS4A4A SLC11A1 SLC16A10 HLA-A OLFML2B HLA-DOA DOCK5 NIBAN2 BTG1 ACTN4 CPEB2 TMEM158 DAPK1 ATF3 ARL4C PLEKHG2 CTSD DNAJB1 ABCC3 SH3GL1P1 YPEL3 ABCD1 ADCY3 ALCAM NAB2
VSIG10L PDLIM7 G0S2 PTK2B MXD1 RASGRP3 TYROBP EMC10 PER1 MEFV ROBO1 SLC6A6 IQGAP2 CXCR4 TNFRSF14 EPAS1 SSBP3 SPATS2L RASGEF1B PTGS2 BAG3 GPR141 HBEGF PTPN22 SEMA4A
GBP2 HSPA7 DPYD ARHGAP18 LGALS3BP NR4A2 P2RY8 GRAMD4 NAMPT GRINA CD300LF MEF2D TBC1D2 FPR3 EMILIN2 ANXA2 CD44 FLNA MCTP1 ASAP1 FMNL1 DYNLL1 UBXN11 HLA-C EPHB6
HSPA6 ZC3H12A TREM1 TTYH3 GPX3 GAS7 HLA-DRA CDCP1 NR4A1 PLXND1 FABP3 PLXNC1 RARA LILRB2 CLEC2B CH507-42P11.8 MS4A6A PPDPF GPNMB GBP5 RHBDD2 IFNLR1 VEGFA HLA-DRB1 LILRB3
AGRN NECTIN2 NUPR1 RPL23AP42 FTL KIFC3 TRIP10 BCL2L11 FBP1 EYA2 RPL9P8 THBS1 CNN2 SULF2 XYLT1 CRTC3 RGCC EMP3 KDM5B ZMIZ1 KCNAB2 LONRF3 ATOH8 ENG CD83
ARRDC2 SEPTIN9 PNPLA2 CHST2 MRAS TGIF1 NDRG1 VENTX ICAM1 SIPA1L1 JUN FLNB HIP1 HLA-DPB1 SLC3A2 ZNF331 SRGAP2D HOXB3 KCNN4 ITGA4 MMP9 IL1RN FOXP1 KLF10 IQSEC1
CD9 HLA-DQB1 AP2A2 HMOX1 LSP1 PTPN7 SNAI1 TGFBI METRNL SH3BP4 ADAM8 DSE MKI67 NR4A3 IFI30 FN1 SH3PXD2A NQO2 ZFAND5 SLC9A7 AP000769.1 PLIN2 SERPINE1 UPP1 SLC2A4RG
FCRLB PILRA TPD52L2 CD74 SLC37A2 CADM1 TP53INP2 DOCK1 HLA-DMA MAN2A2 KLF11 MELTF FRRS1 TSHZ3 IL27RA ISG20 GPR137B TNFRSF11B CARD19 DUSP10 FOSL2 IVNS1ABP CORO1B GPR153 ZNF804A

Down-regulated or lower (250):
LRP1B, FAM157A, TTC27, DAAM1, TTC13, PRKD3, CETN3, RP11-353N4.5, PZP2P, RP11-175P13.3, TLN2, TJP1, SRGAP2C, FAM91A3P, SMARCA1, RP4-740C4.5, RP11-755J8.1, SERPINF1, USP45, TTC3P1, OCRL, ADAM28, FGF7, APBA2, RIC3,
UTP25, CEP41, CCDC50, SRFBP1, PPWD1, LPCAT2, C1QTNF3, MMRN1, SAAL1, TMEM156, ZNG1E, RP11-248C1.3, SACM1L, GAREM1, FOXP2, GPN3, GIPC3, ABCA11P, FAM114A1, GOLGA5P1, ANKRD20A5P, GSTM4, GSTM3, SELENBP1, ASNS,
TEFM, STON2, ST13P15, MYO5B, CLDN22, FANCM, ZNG1F, OR52N4, MAPK10, MIA2, TMEM178B, DPH6, NOL10, PLA2G4A, ACKR2, ZNF780B, ALPK1, RAD54B, POLR3B, ADK, SPRED1, ZNF662, EML5, RP11-111F5.5, APBB1IP,
PTPN13, PKDREJ, ANKRD22, LPAR6, GPD1L, EXTL2, ZNRF2, ARMH4, ELOVL6, FGL1, ARHGAP32, SIPA1L2, GREB1L, DNM1L, BHLHE41, RUMY2, NOL11, PIP5K1B, CA8, MYO6, RECK, ZNF454, ANAPC1, GNL3, SSPN,
PRKCQ, CCDC89, SHTN1, PYGO2, CHCHD7, MED12L, MTMR2, MTCO1P1, PLCXD3, ZNF711, NAA20, GNPDA2, SUCNR1, EXOC6, ITPR2, INTS10, NECTIN3, AVEN, RCBTB1, DYNC2H1, OSBPL6, PDE4DIPP4, ST6GALNAC3, ARHGEF37, PCGF6,
ALG13, ADAT2, ZKSCAN2, TRMT13, NAPSB, TMEM242, EXOG, MRPS28, SLC15A2, CRACDL, ETV1, TLR10, IRAG2, ELAVL4, RP11-244H3.4, DHRS9, COPG2, KBTBD12, SLC35G1, COMMD3, CD274, YTHDC2, IGSF10, NIPA2, ZNF239,
SLAIN1, SRGAP2B, ST6GAL1, GOLGA8B, DIAPH2, ZNF254, PUDP, POC5, SLC9A9, RAB11A, AIDA, WHAMMP2, ELOVL7, RBM48, SLC39A10, INTS6L, MOV10L1, GSTM5, MEIS1, SKIDA1, BCCIP, HLTF, TMEM273, ALOX12P2, CECR2,
UBE2J1, TLR1, MTREX, CACNB2, MSH3, CDC7, MEP1A, BATF3, ZDHHC21, BTAF1, HACE1, ARHGAP12, HMGB1P3, WDR87, GSTM2, IARS1, ANKRD20A9P, NIPSNAP3B, TMEM63C, PLD1, NRIP1, SEC11C, P2RY12, TMEM236, RP11-185O21.1,
DUXAP9, RNPC3, PPP1R2P4, HS3ST4, ZFP3, R3HDM2P2, RAPGEF2, ASTN1, LMO2, H2BC18, RASSF8, FCGR1BP, NEK1, PLCL2, ZFYVE9, KAT14, MAMDC2, STAMBPL1, SCFD2, ITGB7, IKZF2, CC2D2B, MEST, SRGAP2, TDRD3,
AGK, ATP11C, C1QTNF3-AMACR, H4C14, ZNF507, CACNB4, DLG2, SETBP1, CNTNAP2, TRMT11, PRMT3, FIRRM, CMTR2, P2RY13, NCKAP5, PMS1, MCF2L, PTPRB, GRIK1, MAGI1, IPCEF1, IRAG1, POLR1C, FCGR1CP, CFB
